# LJP005 MCF10A 24H-NVP-AUY922-1.11

Organism: Homo sapiens
Source: Enrichr library LINCS L1000 Chem Pert
Set type: genes differentially expressed after treatment with a drug or compound
Resource: https://clue.io/

Up-regulated or higher (187):
ABCA8, ABCG2, ABHD4, ACKR3, ACSF2, ACTMAP, ADAM10, ADCY9, ADIRF, AGR2, APOD, AQP1, ARHGEF3, ATF3, ATP6AP1, ATP9A, AUTS2, BNIP3L, BSG, C1orf115, C1orf54, C1QB, CA12, CALCOCO1, CARMIL1,
CBLB, CCNG1, CCPG1, CD59, CDKN1A, CEBPA, CELF2, CFD, CGA, CLU, COL1A2, COL21A1, COL2A1, COLEC12, CPA3, CRYAB, CST1, CXCL14, CYFIP2, DAB2, DAG1, DCN, DEFB1, DHRS3, DKK3,
DST, EDN3, EFEMP1, EFEMP2, EFHD1, EFNA1, EPAS1, ERBB2, ERBB4, FABP4, FBLN1, FBLN2, FEZ1, FGFR1, FLT1, FOXO4, FTH1, FXR1, GABARAPL1, GATA3, GBP2, GLUL, GOLGB1, GPNMB, GPX3,
GSN, GSTM3, GUSBP3, HBP1, HEY1, HLA-DQA1, HLA-E, HOXA5, HSPA2, HSPB8, IDS, IFI27, IFITM1, IGF1R, IGFBP3, ISYNA1, JAM3, KIF2C, KLHL24, KRT19, KRT8, LGALS3, LOC100272216, LRRC1, LXN,
MAF, MAGED2, MATN2, MEF2C, MFAP5, MGP, MID1, MXRA5, NCOA1, NDRG1, NEBL, NFE2L1, NHERF1, NR3C1, NUPR1, OLFML2A, ORAI3, P4HTM, PBX1, PDCD4, PDGFD, PDLIM1, PECAM1, PEG10, PHF21A,
PIK3R3, PLPP3, PRSS23, PSAP, PTN, QPRT, RARRES1, RASGRP1, RBP4, RCN1, RETREG1, RGS5, RIPOR2, RNASE6, RPS27L, RUNX1T1, S100A4, SAT1, SELENOP, SEMA3B, SEMA3C, SERPINF1, SFRP1, SGCE, SKAP2,
SLC16A4, SLC2A10, SLC2A3, SLC7A7, SLCO2A1, SMAD3, SPATA20, SPP1, ST6GALNAC2, STOM, SULF1, SULT1A1, SVEP1, SYNE2, SYNM, SYNPO, TENT5A, TLE2, TMT1A, TOB1, TRIM22, TRIM29, TSC22D3, TSKU, UBR5,
UCP2, VAV3, VNN1, VWA5A, VWF, WDR45, WDTC1, XIST, YPEL5, ZMAT3, ZNF91, ZSCAN18

Down-regulated or lower (106):
- CDC20 (cell division cycle 20)
- POLR3G (RNA polymerase III subunit G)
- CCNA2 (cyclin A2)
- RRM2 (ribonucleotide reductase regulatory subunit M2)
- NXT1 (nuclear transport factor 2 like export factor 1)
- PRSS2 (serine protease 2)
- ADRB2 (adrenoceptor beta 2)
- NOLC1 (nucleolar and coiled-body phosphoprotein 1)
- INHBA (inhibin subunit beta A)
- SRSF7 (serine and arginine rich splicing factor 7)
- PRSS3 (serine protease 3)
- DNAJC9 (DnaJ heat shock protein family (Hsp40) member C9)
- RXYLT1 (ribitol xylosyltransferase 1)
- PUS7 (pseudouridine synthase 7)
- MCM5 (minichromosome maintenance complex component 5)
- CDC25A (cell division cycle 25A)
- CYP1B1 (cytochrome P450 family 1 subfamily B member 1)
- POLE2 (DNA polymerase epsilon 2, accessory subunit)
- ABCE1 (ATP binding cassette subfamily E member 1)
- EMG1 (EMG1 N1-specific pseudouridine methyltransferase)
- LBR (lamin B receptor)
- EMP1 (epithelial membrane protein 1)
- DUSP4 (dual specificity phosphatase 4)
- MAPKAPK3 (MAPK activated protein kinase 3)
- DDX21 (DExD-box helicase 21)
- TMEM158 (transmembrane protein 158)
- GINS2 (GINS complex subunit 2)
- MPHOSPH6 (M-phase phosphoprotein 6)
- SIGMAR1 (sigma receptor chaperone 1)
- ELOVL6 (ELOVL fatty acid elongase 6)
- FOSL1 (FOS like 1, AP-1 transcription factor subunit)
- IER2 (immediate early response 2)
- TNC (tenascin C)
- FEN1 (flap structure-specific endonuclease 1)
- WDR12 (WD repeat domain 12)
- ANPEP (alanyl aminopeptidase, membrane)
- TGFBI (transforming growth factor beta induced)
- NOP56 (NOP56 ribonucleoprotein)
- EREG (epiregulin)
- SERPINE1 (serpin family E member 1)
- MYC (MYC proto-oncogene, bHLH transcription factor)
- PFKP (phosphofructokinase, platelet)
- TCL1A (TCL1 family AKT coactivator A)
- WSB2 (WD repeat and SOCS box containing 2)
- PDSS1 (decaprenyl diphosphate synthase subunit 1)
- EGR1 (early growth response 1)
- IMP3 (IMP U3 small nucleolar ribonucleoprotein 3)
- NME1 (NME/NM23 nucleoside diphosphate kinase 1)
- CDCA4 (cell division cycle associated 4)
- NOP16 (NOP16 nucleolar protein)
- TIPARP (TCDD inducible poly(ADP-ribose) polymerase)
- CDC6 (cell division cycle 6)
- NOP2 (NOP2 nucleolar protein)
- PRPS1 (phosphoribosyl pyrophosphate synthetase 1)
- PHLDA2 (pleckstrin homology like domain family A member 2)
- ELP1 (elongator acetyltransferase complex subunit 1)
- BOP1 (BOP1 ribosomal biogenesis factor)
- DUSP6 (dual specificity phosphatase 6)
- PARP2 (poly(ADP-ribose) polymerase 2)
- PNP (purine nucleoside phosphorylase)
- GINS1 (GINS complex subunit 1)
- F3 (coagulation factor III, tissue factor)
- DKC1 (dyskerin pseudouridine synthase 1)
- UPP1 (uridine phosphorylase 1)
- POLE3 (DNA polymerase epsilon 3, accessory subunit)
- SACS (sacsin molecular chaperone)
- PAK1IP1 (PAK1 interacting protein 1)
- MCM10 (minichromosome maintenance 10 replication initiation factor)
- FCN1 (ficolin 1)
- DPH2 (diphthamide biosynthesis 2)
- PPIF (peptidylprolyl isomerase F)
- PRKCA (protein kinase C alpha)
- SNAI2 (snail family transcriptional repressor 2)
- DTL (denticleless E3 ubiquitin protein ligase adapter)
- ZFP36L1 (ZFP36 like 1 zinc finger CCCH-type)
- MAK16 (MAK16 homolog)
- THBS1 (thrombospondin 1)
- MICAL2 (microtubule associated monooxygenase, calponin and LIM domain containing 2)
- SEH1L (SEH1 like nucleoporin)
- RANBP1 (RAN binding protein 1)
- TRIP13 (thyroid hormone receptor interactor 13)
- STEAP1 (STEAP family member 1)
- UAP1 (UDP-N-acetylglucosamine pyrophosphorylase 1)
- NPM3 (nucleophosmin/nucleoplasmin 3)
- ODC1 (ornithine decarboxylase 1)
- SERPINE2 (serpin family E member 2)
- SLPI (secretory leukocyte peptidase inhibitor)
- CXCL1 (C-X-C motif chemokine ligand 1)
- CALD1 (caldesmon 1)
- TUBA4A (tubulin alpha 4a)
- PHLDA1 (pleckstrin homology like domain family A member 1)
- S100A2 (S100 calcium binding protein A2)
- LTF (lactotransferrin)
- AMD1 (adenosylmethionine decarboxylase 1)
- TSEN2 (tRNA splicing endonuclease subunit 2)
- WNT5A (Wnt family member 5A)
- VRK1 (VRK serine/threonine kinase 1)
- MCM6 (minichromosome maintenance complex component 6)
- NAV3 (neuron navigator 3)
- IER3 (immediate early response 3)
- EZH2 (enhancer of zeste 2 polycomb repressive complex 2 subunit)
- SRM (spermidine synthase)
- RRS1 (regulator of ribosome synthesis 1)
- POLR1G (RNA polymerase I subunit G)
- EIF4EBP1 (eukaryotic translation initiation factor 4E binding protein 1)
- PSMG1 (proteasome assembly chaperone 1)
